# CLPP_KO_GDS4791_374_mouse_Testies

Organism: Mus musculus (genes given as human orthologs)
Source: Harmonizome dataset GEO Signatures of Differentially Expressed Genes for Gene Perturbations
Set type: gene perturbation
Association: gene-gene associations by differential expression of gene A following perturbation of gene B
Measurement: gene expression by microarray

Increased expression (88):
ABCA4 AMDHD1 ANGPTL7 ARNT2 ATP6V1C2 AURKAIP1 BFSP2 CDX1 CHRNB1 CMKLR2 CROT DEPDC5 DHRS7 DKK2 DMGDH DOCK5 DPT DRAM1 ECSCR EFNA1 EGFL6 FAM216B FGD3 GIMAP6 GLRA3
GPR158 IER5 IL7 KCNS1 KLK11 KRT6B LAX1 LEPR LOC646862 LONRF2 LRP3 LRRC38 LZTS2 MAB21L3 MACC1 MAD1L1 MMRN1 MYCT1 MYOT NPNT NTRK2 OAS2 OLAH OR52A1 PARP6
PCDHB7 PDE6A PLCXD2 PPP1R17 PREX2 PTBP1 RAD17 REM1 RET RFLNB RGS7BP RNF183 RRM2 RRP12 SEMA3D SERPINB7 SFRP2 SHISA6 SLC19A3 SLC29A4 SLC6A3 SLC8A3 SMAD9 SMCO3 SOCS2
SSTR2 ST7 TBX15 TFPI2 THEMIS2 TNFRSF25 TXNDC12 UBE2R2 ULBP1 VSTM2B WNT16 ZNF546 ZNF689

Decreased expression (330):
ABCA13, ABHD2, ACRV1, ACSBG2, ACTG2, ACTL7A, ACTL9, ACTRT2, ACVR1C, ADAM21, ADAM7, ADAMTS3, AIF1, AKAP3, AKAP4, ALLC, ANGPTL1, ANKRD35, ANKRD45, ANKRD61, APOBEC4, ARMC12, ARR3, ARRDC5, ASB17,
ATP6V1E2, BABAM2, BANF2, BATF2, BCL2L14, BPIFA3, BSND, CABS1, CABYR, CALB1, CAPZA3, CARTPT, CATSPER1, CATSPER3, CBY2, CCDC159, CCDC63, CCDC70, CCDC81, CCDC85A, CCER1, CCRL2, CCT8L2, CD180, CD96,
CDC123, CDH4, CDRT4, CEP295NL, CFHR1, CHGA, CIB4, CIMAP1A, CIMIP2A, CIMIP4, CLDN6, CLDND2, CLEC4C, CLIC6, CNPY1, COL20A1, COL22A1, CPB1, CPOX, CREB3L4, CSNK1D, CTNNA3, CUZD1, DCLK1, DDI1,
DEUP1, DGKK, DLX1, DNAJB8, DNAJC5B, DPYSL3, DQX1, DUSP13B, DYDC2, EFCAB6, EFCAB9, EIF2B5, EIF3H, ELK3, ENO2, ENPP3, FAM110A, FAM170B, FAM209B, FAM217A, FAM221B, FAM227A, FAM229A, FAM3B, FANCD2OS,
FHDC1, FHL3, FHL5, FPR1, FSCN3, FTMT, FUT9, FZD9, GABRG1, GALNTL5, GAPDHS, GARIN1B, GARIN3, GARIN4, GARIN5A, GET4, GFAP, GIMAP1-GIMAP5, GJA10, GJB4, GLYAT, GPSM3, GPX5, GPX6, GRIN3A,
GSG1, HAS3, HDAC11, HK1, HMGB4, HOOK1, HOXA2, HSPA1L, ICA1, IFI16, IL10, IL1RAPL2, IL1RN, IL33R, INA, IQCF1, IQCF5, IQSEC2, IRGC, ISG20, IZUMO1, IZUMO3, KCNE3, KCTD16, KIF17,
KIF2B, KLF3, KLHL10, KRT26, LCN8, LHX9, LIPE, LIPN, LKAAEAR1, LOC100505478, LOC100505841, LOC101928761, LOC101929469, LOC102723545, LOC102723899, LOC285423, LOC728392, LOC730159, LRFN1, LRIT1, LRRC18, LRRC69, LRRIQ4, LYPD8, LYRM7,
LYZL1, LYZL4, MAP2, MBD3L1, MCTP2, MICAL2, MIPOL1, MMEL1, MORN3, MUC5AC, NCR1, NIPAL4, NOL3, NOXRED1, NPC2, NT5C1B, ODF1, OR13J1, OR6A2, PABPC4L, PAQR9, PCDHB11, PDILT, PDZK1, PDZK1IP1,
PFKFB1, PFN3, PGK2, PIWIL4, PLA2G10, PLA2G12B, PMFBP1, PNLIP, PPM1J, PRDM14, PRKCQ, PRM3, PROCA1, PROZ, PRR12, PRR22, PRSS46P, PRSS54, PRSS55, PTHLH, PTRH2, PWWP2B, PYGO2, RNASE10, RNF133,
RNF151, ROPN1, SAXO1, SAXO4, SCP2D1, SELENOV, SFRP1, SIRPB1, SIT1, SLC14A1, SLC16A4, SLC22A14, SLC35G6, SLC4A11, SLC51A, SLFNL1, SMIM23, SOD2, SPACA4, SPACA7, SPAM1, SPATA19, SPATA21, SPATA25, SPATA3,
SPATC1, SPATC1L, SPCS2, SPEM1, SPINK8, SPMAP2, SPMIP10, SPMIP8, SPMIP9, SPZ1, SREBF2, STARD10, STAT4, STX3, SUN5, SUSD5, SYNC, SYT6, TAC3, TAFA2, TBC1D21, TEX13A, TEX14, TEX22, TEX35,
TEX36, TEX38, TGM5, THSD4, TMBIM4, TMC5, TMEM210, TMEM225, TMEM231, TMEM247, TMEM270, TMEM53, TMPRSS15, TMPRSS4, TNFRSF4, TP53TG5, TPRG1, TRAF6, TRIM42, TRIML1, TRPC5, TSGA13, TSKS, TSPAN2, TSSK1B,
TSSK2, TSSK6, TTC39A, TUT7, TXNDC2, TXNDC8, TYRP1, UBL4B, UBQLN3, UBQLNL, UPK3BL1, USP50, VIL1, VIPR1, VSIG2, VWA3A, WBP2NL, WDR18, WDR64, YWHAE, ZAN, ZBTB49, ZDHHC17, ZDHHC19, ZIK1,
ZMYND15, ZNF474, ZNF580, ZNRF4, ZYG11A

Study: GDS4791
Link: http://www.ncbi.nlm.nih.gov/geo/query/acc.cgi?acc=GDS4791
